Organism: Mus musculus
Source: Enrichr library RNAseq Automatic GEO Signatures Mouse
Set type: genes differentially expressed between conditions of a GEO RNA-seq study

Up-regulated or higher (250):
1700030J22Rik, 1700048O20Rik, 1810024B03Rik, 5730507C01Rik, 6330549D23Rik, Aar2, AC139131.1, Adam10, Adipor1, AI661453, Alg11, Als2, Anapc10, Ankrd37, Ano10, Anxa11, Arhgef15, Arhgef18, Arhgef28, Arpp19, Asic1, Atf6, Atp6v1c1, Atp6v1d, Atp6v1h,
Atp8b4, AU018091, AW822252, B4galnt3, BC049715, Bcam, Bend4, Bex3, Bin1, Ca2, CAAA01093181.2, Capn12, Cbx8, Ccdc107, Ccdc120, Cdk18, Celsr1, Cgn, Chmp5, Cnksr1, Cntn1, Col4a3, Col4a4, Col4a6, Crmp1,
Cryab, Csde1, Cyb5r4, Cystm1, Cyth1, D630023F18Rik, Dctn3, Dcun1d4, Dmxl1, Dnajc24, Dtna, Dusp9, Ehd4, Elovl7, Epha2, Exoc3l, Ezr, Fam110a, Fam135a, Fam177a, Fam237b, Fbxl15, Fbxo16, Fcer2a, Fhip1b,
Fmn2, Folr1, Folr2, Fzd3, Gabarapl2, Gapdh-ps16, Garem2, Get3, Gfus, Gimap6, Gldc, Gm10297, Gm10330, Gm10653, Gm11249, Gm12033, Gm12346, Gm12366, Gm12537, Gm14412, Gm14434, Gm20482, Gm2541, GM28038, Gm3604,
Gm4202, Gm43720, Gm45140, Gm4724, Gm4767, Gm5069, Gm5431, Gm5776, Gm6767, Gm6871, Gm8172, Gm8624, Gm9762, Gm9923, Gna15, Gpank1, Gpatch2, H2-T10, H2bc12, H2bc8, H3f3b, Hectd1, Hmbox1, Hpcal1, Hspa1l,
Il2rg, Itga3, Itgav, Jup, Kcna6, Kcnk5, Khdrbs2, Klra4, Krt18, LHFP, Llgl2, Lmbrd2, Lmtk2, Lrp2, Lrrc8d, Lsr, Ly6c1, Ly9, Map9, Mapk4, Mmp24, Mmrn2, Mplkipl1, Mrpl34, Mrpl43,
Naaladl1, Nav1, Nck1, Ndufa2, Neb, Nfu1, Nim1k, Nlrp5-ps, Nxt2, P2ry10b, Paip1, Pard6a, Pard6g, Parvb, Pcdhga7, Pdrg1, Peg10, Pfdn1, Pgam1-ps2, Pgk1-rs7, Phc1, Pias4, Pikfyve, Plcg2, Pmaip1,
Pnma1, Pnpla2, Ppp1cb, Ppp1ccb, Ppp2r1a, Prex1, Prss16, Psmd11, Ptpn18, Rab11fip1, Ramacl, Ranbp2, Rassf3, Rbm20, Rbm41, Rell1, Rhpn2, Ripk4, Rnasek, Rnf128, RP24-77E13.4, Rwdd2a, Saysd1, Scml4, Scn3b,
Scoc, Serpinb9b, Sir2l1, Slc25a25, Slc25a48, Slc29a4, Slc37a2, Slc60a2-ps2, Slc66a1, Slc6a6, Spint1, Spint2, St3gal3, Stambp, Synpo2l, Tanc1, Tbc1d22a, TCTE3, Tfip11, Tgfa, Tm6sf1, Tmem171, Tmem86b, Tmsb15b2, Tpm3-rs7,
Traf4, Trappc2, Ttc1, Tymp, Tyw2, Ubap1, Ubb-ps, Ubxn2a, Uchl1, Ugcg, Usp6nl, Uvrag, Vav3, Vax2, Vps45, Xlr3a, Ywhag, Zbtb10, Zbtb32, Zdhhc14, Zfand3, Zfp407, Zfp82, Zng1, Znrf2

Down-regulated or lower (250):
1810049J17Rik, 2510002D24Rik, 2610524H06Rik, 4930447C04Rik, 5330438D12Rik, 9430038I01Rik, Abca4, Abhd15, Actr3b, Acvr2b, Adam33, Agbl2, Ankrd16, Ankrd39, Ap4e1, Apoc4, Arglu1, Arl14ep, Asphd2, BC017158, BC024978, Bcl2l12, Bclaf3, Bnip5, Brat1,
Bsn, Ca15, Camta2, Capn6, Card6, Ccdc142, Cchcr1, Ccnl1, Cdc26, Cdk5rap3, Celf2, Cenatac, Cep112, Cfap210, Ciz1, Clk2, Cntln, Col6a2, Cpsf7, Crebzf, Cyp46a1, Cyth4, D630044L22Rik, Dab2, Ddx5,
Deaf1, Dffb, Dlk1, Dnase1l2, Duxbl1, Ece2, Egfl8, Enox1, F10, Fam228b, Fbxl6, Fbxl9, Fndc4, Fsbp, Fsd1l, Rufy3, Gapdhrt, Gcfc2, Gjc3, Glt8d2, Gm10273, Gm10521, Gm12896, Gm14048, Gm14308,
Gm14410, Gm14681, Gm15429, GM17349, Gm18190, Gm20458, GM20721, Gm21244, Gm21972, Gm28035, Gm28042, Gm28661, Gm3667, Gm4459, Gm45105, Gm5493, Gm5697, Gm6161, Gm6170, Gm6345, Gm9892, Gpr155, Gps2, Gpsm2, Grip2,
Guf1, H2-M5, H2bc23, H3c15, Hdac10, Idnk, Il18bp, Ints6l, Iqce, Itfg2, Itgbl1, Kmt5c, Kndc1, Krt10, Lca5l, Leng9, Lgr6, Lhfpl2, Lhfpl4, Lman2l, Lmf1, Sap25, Lrrc45, Luc7l2, Ly6m,
Map6d1, Matk, Mettl25b, Mmp13, Mrgprf, Mrm1, Mst1r, Mtcp1, Mypop, Nelfe, Nfix, Npas2, Npcd, Nxf1, Or1ab2, P4htm, Pabpn1, Pank2, Paxbp1, Pcdhb7, Pcdhgb8, Pex26, Pgls, Phf10, Phf21b,
Pigv, Pih1d1, Pin4-ps, Pla2g4c, Plce1, Plekhh3, Ccn3, Pnisr, Pou2f2, Prdm9, Prickle3, Prkcq, Prpf39, Prpf4b, Ptk6, Ptpru, Rab33a, Rab38, Rad52, Rarb, Rbak, Rbm39, Rbm4b, Rdh9, Recql,
Rexo5, Rinl, Rnaset2a, Rnpc3, Rogdi, RP23-325D10.3, Rpl10-ps3, Rpl10-ps6, Rpl17-ps8, Rpl39-ps1, Rps2-ps13, Rps6-ps3, Rpsa-ps10, Rslcan18, Safb2, Sap30l, Scand1, Scnm1, Selenoo, Sepsecs, Serpinc1, Slc22a17, Slc25a28, Slc26a6, Slc39a2,
Slc9a8, Smo, Snapc4, Socs1, Sod3, Srpx, Srrd, Srsf11, Syce2, Sytl4, Taf10, Tbc1d10c, Tbp, Tcf4, Tctn3, Tgfbr3l, Tia1, Tial1, Tigd3, Tmem265, Tmem267, Tmem42, Tnfrsf4, Tpcn2, Tpk1,
Triml1, Trmu, Twf2, Twist1, Txnrd3, U2af1l4, Ubp1, Uncx, Xndc1, Xrcc3, Zfp119a, Zfp248, Zfp277, Zfp280d, Zfp384, Zfp39, Zfp414, Zfp446, Zfp454, Zfp747l1, Zfp771, Zfp959, Zfp968, Zfp972, Zkscan3

Set: Chaperone Caf-1 Safeguards Factor-Induced GSE66534 1
Study: GSE66534
